# TGF-beta1_human_IOSE - immortalized ovarian surface epithelial cell line_GDS2975_ligand:256

Organism: Homo sapiens
Source: Enrichr library Ligand Perturbations from GEO
Set type: genes differentially expressed after treatment with a ligand
Resource: http://www.ncbi.nlm.nih.gov/geo/

Up-regulated or higher (350):
BHLHE40, PLGLA, TM6SF1, H1-3, MARCHF3, MICAL2, CTHRC1, LINC00619, FRMD6, SMCO4, PPP1R14C, MIR503HG, DAAM1, LOC100289049, IRX3, ITPR1, COL16A1, JUNB, DNAJB9, CARMN, SMG1P3, MIR503, FNDC3B, PKIA, ACSL4,
FNDC3A, ADTRP, CYTOR, SLC7A6, THBS1, SLC19A2, ZNF469, TMEM51, SCHIP1, LMCD1, LBH, UCK2, PTHLH, CLDN14, LINC00968, SKIL, INAVA, CTTNBP2, HERPUD1, SLC7A2, CDC42SE1, TEAD1, C3orf52, LOC100507226, ANGPTL4,
CDK17, KIF21A, LOC100127972, PCED1B, PCDH9, NREP, PAWR, TRAPPC10, GLIS3, NET1, COL4A1, XYLT1, MEDAG, RARA-AS1, SMG1P5, OXTR, DLEU2, SPHK1, ASAP1-IT1, CLEC5A, SLC35D1, AKAP12, CCN2, PRPF38B, TSPAN13,
TCF4, EDN1, PLEKHA1, LOC100505880, CCDC81, SAP30L-AS1, MBOAT2, CALD1, ALPK2, ALOX5AP, LOC100509558, LOC100129917, RFLNB, TAF13, CHRNA9, ANXA8, FOXP1, GADD45B, MIR181A2HG, BMAL1, BLOC1S2, C9ORF38, LUZP1, SH3RF1, SOX4,
SNX30, SLC30A7, CRY1, FSTL3, SLC46A3, RGPD8, CTNNB1, RGPD2, KIF28P, SCG5, SH3PXD2A, AGAP4, SPSB1, CEP170, PTPRK, NFATC2, MOB3B, TRIM59, SLC26A2, GALNT16, ENTPD7, IFFO2, INHBA, CDH11, C1orf198,
WNT5B, WNT5A, ITPRIPL2, TNFAIP6, SNORA28, CYP27C1, LMO4, JAG1, FAM106A, C5orf46, BRIP1, COL7A1, LOC728061, LOC100506718, GOPC, DACT1, KCTD11, LOC100507286, SDCCAG8, MSC, IL4R, VEGFA, AMIGO2, FILIP1L, DSP,
TRPC4, MALAT1, PXDC1, CBFB, RALA, LIPG, CGB5, AMMECR1L, LOC338620, FAP, CEP170P1, LRP12, PLCB4, NOX4, LOC100131541, PEDS1, CLTCL1, HAS1, GPR183, HLX, RASA2, UGDH, YIPF5, DGKI, SPOCK1,
LOC100505971, ABHD5, CHSY1, LOC100506395, HHAT, BMPR2, TEK, ITGAV, PODXL, CAVIN4, IVNS1ABP, PGM2L1, TPM1, CXCL12, VCAN, NCR3LG1, GZMK, BNC1, HECW2, FBLN5, PDGFA, TRA2A, FNIP2, E2F7, PELI2,
DDI2, MIR31HG, HNRNPU, PCNX1, TGFBR1, IGFBP3, DGKH, ZFPM2, ARHGEF40, LOC114224, CHST11, ZNF618, SIM2, LOC541472, SNAI1, CSRNP1, STARD4, LOC100506935, LOC100507263, MYO10, ITGA2, NPTX1, MIR22HG, ENC1, PTGS2,
LINC00607, PWWP2A, LOC158863, VMP1, ANKRD13A, LIMS1, JADE3, DNM3OS, GRB10, MAP3K7CL, IL6, PVR, SMAD7, MXD1, BPGM, DIXDC1, IL11, HSF2BP, POLR2J2, CDK6, GPAM, CTPS1, PDGFC, B3GNT2, GLI2,
PLPP4, SIK1, MAML2, RBMS1, GALNT10, ODAPH, PALM2AKAP2, ADAM12, NUAK1, ZFP69B, CBLB, ARHGAP5-AS1, IFNE, ADAM19, GNPNAT1, DOCK10, ESM1, LINC00312, HS3ST3A1, FMNL3, CPEB4, PRICKLE2, PTPRR, NAV2, RNF150,
LOC145474, PMEPA1, VGLL3, HMOX1, LOC100128868, DNAJB5, H4C3, LOC100506941, RSRP1, KLF10, BCL2A1, FGF2, GFOD1, CCDC93, CDR2, MIR21, TUFT1, ANKRD1, ASPM, CCL3, AMOTL1, TSHZ3, ZBED6, LOC220729, FLJ42351,
CHSY3, LOC285812, UBASH3B, SPOCD1, PHACTR2, LINC00842, EGR2, PLCXD1, ETS1, ZNF281, FERMT2, GABARAPL3, SUZ12P1, PINLYP, MGAM, UTP25, CSF1R, RPL23AP82, PLXNA2, SACS, UBL3, MEG8, SLC4A7, MEX3B, BMP2,
LTBP2, CDH2, COL27A1, ING2, TRIB1, HIC1, ADAMTS6, LOC100128727, MYOCD, PLEK2, VEGFC, TPST2, TTC14, BLID, BCL11A, TMEM41B, TNS1, STK38L, GCLC, SH3BP5L, NEDD9, DCBLD1, SPECC1, LOC100132891, SMURF2

Down-regulated or lower (250):
HSD17B2, ZSWIM5, MID1IP1, ID2, ABHD14B, EBF2, TENT5B, VWA5A, CXCL3, LDLR, OAS3, TSLP, FAM13A, FZD2, SYNE3, SLC16A6, KIT, KCTD12, EPSTI1, NFIL3, HMGA1, L3MBTL3, SMAD3, CCN4, PLK2,
TXNIP, PPFIA4, CAVIN2, PML, MAFB, AREG, GDF5, DIS3L, TRIM6-TRIM34, TOX2, GAS1, FOXF1, ZFP36, KRTAP5-9, DAGLB, HOXA5, IL12A, GSEC, DUSP6, AVPI1, MX1, LURAP1L, ADORA2B, PLPP3, STC2,
TNS2, LPAR1, RTP4, THEM6, RAB27B, DUSP10, DISC1, CCDC190, OSR1, LY6K, CXCL8, EFCAB7, CIART, AR, IFI44, RGS2, TGFBR2, CNKSR3, GPAT3, LINC01085, TRIB2, IGFBP4, CXXC5, TGFBR3, TRERF1,
LINC01551, C11orf68, GLIS1, ZBTB16, JMY, KCNK2, MX2, CDC42EP3, FJX1, PTGER4, CCL20, MKNK2, BCL2L1, BDNF-AS, LOC100293553, CCL2, SCAF1, KDR, ASAP3, THEMIS2, IFIT3, IRF7, SOX12, G0S2, METTL21A,
CYP1B1, CMPK2, PFKFB4, PRRT1, IFI16, DGAT2, THAP8, FOXG1, PLEKHH3, SLC12A8, GPR39, CEBPD, ZNF395, FAM167A, PRR16, MRGPRF, RGS17, NR2F1, ENOX1, BNC2, RFX5, HCAR1, TFAP2A, RSAD2, CPA4,
ADAMTS15, PNRC1, ZNF687, FAM107B, FOXL2, EVI2A, BTN3A3, PPARG, EGR1, NDRG1, ENO2, CSF3, IFIH1, FOSL1, GALNT15, STARD5, IFIT2, ARL6IP5, RASSF2, JADE2, CABIN1, CDC42EP4, JCAD, CXCL2, C14ORF181,
PARP9, MAPKAPK3, PHLDA1, OASL, PKDCC, C20orf96, BMP4, WDR6, TWIST1, DDIT4, TERT, MEIS2, DTX3L, TMEM140, HOXC10, TMCO4, EBF1, FAT4, MGARP, BDNF, NR2F2, TM4SF1, NAT14, DUBR, PLA2G4A,
RNF182, STAT6, USP18, KBTBD3, IRF9, PAG1, TMEM171, TNFRSF1B, KRTAP1-5, GPRC5A, NFKBIZ, GSE1, TLR3, CITED2, JUND, SAMD9L, BATF2, PCDH18, GCNT1, MEST, FAM24B, DMBT1, SP110, STX11, MTUS1,
STAT2, NOG, ID1, CXCL1, ORAI1, FOS, MAP3K5, HTR7P1, ID2B, ARRDC3, VCAM1, MXI1, IFIT1, PTGFR, LINC00973, LRRN3, TAAR8, IFIT5, PREX1, RGL1, FLVCR2, UGCG, NANOS1, ADM, PPP1R3C,
SEMA4B, LRRC20, RGS4, IRF2, OAS2, IFI44L, ALX1, CD200, AKR1C3, EVI2B, RIGI, SYTL2, ADRB2, MYO18A, TRIM21, CRYBG1, TP53, PSMB8-AS1, GRINA, TRIM25, PRKG2, CDC25B, PRKX, OAS1, PKP2

Study: GDS2975
